# Cloxacillin (sodium)_SW48

Organism: Homo sapiens
Source: Harmonizome dataset Tahoe Therapeutics Tahoe 100M Perturbation Atlas
Set type: drug perturbation
Association: gene-drug perturbation associations by differential expression of gene following drug perturbation
Measurement: gene expression by RNA-seq

Cloxacillin (sodium) perturbation in SW48 cell line (Tahoe Therapeutics)

Increased expression (100):
LMO7 ANXA1 HSPA8 MGAT5 LAMB3 PPFIBP1 EZR ANXA2 RAPGEF2 CD55 EEF1A1 ESYT2 NR4A1 GBE1 KLF5 SQSTM1 FOS PSME4 GOLGA4 EMP1 FERMT1 CKAP5 VMP1 LAMC2 CENPF
SLK MYO5B ANXA3 DSG2 OSBPL3 P4HA1 IGF2BP2 FOXO1 MARK3 TOP2B FHIP1A XRN1 PDLIM5 SERINC5 THOC2 BRWD3 TMF1 DSC3 ARL8B SLCO1B3 HNRNPU NBAS MTUS1 ZBTB7C BTAF1
TUT4 TCERG1 HIVEP2 LRPPRC ATP2C1 SLC5A3 AFF4 H1-4 TSC22D2 MXI1 WDR75 AFDN GOLGA2 SFXN1 MDN1 CYP51A1 SEMA3B TBC1D15 ARHGAP12 RNMT SYNCRIP SRP54 CLTC IPO5 DYRK1A
USP7 TPR SNX9 NUP58 PPP1R15A HSP90AB1 SMC5 TOP2A TIPARP COPB1 TAF1D ARFGEF3 FZR1 CDC42BPB SMARCA5 TPP2 EWSR1 BMP2K ZNF37A ASPM EGLN1 EPCAM DSPP TNNC1 TXNIP

Decreased expression (100):
GAPDH TMSB10 PTMA RPS6 RPL35A TPT1 RPLP1 RPS19 IER3 RPS8 RPL37A RPL23 EEF2 RPS29 RPLP2 RPS27A RPL34 RPS24 RPS25 RPL11 RPL5 RPL31 RPS3 RPL12 ACTG1
FLOT1 RPS23 AREG EIF1 RPS13 PABPC1 RPL26 CD36 RPL19 RPS17 RPLP0 RPS4X RPL9 RPS12 RPS14 RAD51B RPL36 PHLDA1 ATXN1 RPS21 RPL8 UBC IMMP2L MT2A RPL15
RPS5 RPS16 RPL32 HMGA1 FTL PKM RPL37 RPS11 EEF1G RPL7A RPL36A RPL17-C18orf32 S100A10 RPL35 RPS15 RNF43 HLA-B S100A6 EGR1 RPL28 RPS10 FHIT RACK1 ENO1 RPS27
ITPKC EGFR RPS20 PCBP2 VCL ERO1A HMGA2 HLA-A SGPP2 SEPTIN9 RPL27A SMAD3 RPL27 AHNAK RPL30 RPL38 RPS28 PDE4D CD9 GPRC5A SKAP1 PFN1 RPL18 CUX1 S100A9
